Comparing Perfusion Hydrostatic Pressure GSE69206 2
Homo sapiens, Enrichr library RNAseq Automatic GEO Signatures Human

Study: GSE69206
Set type: genes differentially expressed between conditions of a GEO RNA-seq study

Up-regulated or higher (250):
ARHGEF2, BNIP3L, GPT2, UST, LXN, KANK1, NIBAN1, SLC1A4, PHACTR2, SYNJ2, GDF5, ITGA11, SLC1A5, ZNF395, SLC6A6, SYT7, PPP1R15A, ANTXR2, MAMLD1, NCOA7, CLEC3B, LTBP2, VSIR, DDR2, TPT1,
ABCC1, NPIPA1, SLC25A6, ARHGAP35, GTPBP2, XYLT1, RPS6KA2, PLIN2, PNRC1, IGFBP6, NDRG1, F3, SYT11, CYP1B1, GLDN, ADM2, ZNF521, DHRS3, FGF1, AARS1, BTG1, TRAK1, TNFAIP6, MKNK2, EBF3,
HECW2, MAMDC2, PTGS2, HLA-B, PPP1R3C, SIPA1L2, ALDH1A3, COL15A1, CRLF1, MYPN, MEF2A, MTHFD2, PKD1P1, PLAGL1, IER3, TCEA1, CALCOCO1, MOCOS, FBXO32, ARRDC3, ERP29, PSAT1, PENK, FBLN2, SCUBE1,
BNIP3, CDKN1A, AKAP12, CCPG1, ECH1, GOT1, GARS1, SESN2, TIPARP, PHGDH, ANGPTL4, ASNS, RANBP9, HLA-A, TARS1, ERN1, SLC3A2, EIF4B, CARS1, ID1, EIF1, VLDLR, AKR1C1, ELN, SLC38A1,
CA12, KAT6B, PTER, TXNRD1, EIF4EBP1, EEF1A1, PCK2, BMERB1, YARS1, PHLDA1, KLHL5, SLC25A37, ATF5, MT1E, TRANK1, LTBP3, CBS, P4HA1, MRC2, PYGB, BIRC3, AHRR, CHAC1, SLC6A9, MAF,
WARS1, SVIL, PPARGC1A, SHMT2, QSOX1, SCRG1, HERC4, ALDH3A2, FGF2, MT2A, JDP2, NLGN1, DDIT4, IL16, CNTNAP1, SLC7A11, TGM2, SERPINE2, STK24, APOL6, SLFN5, SLC35E2B, TRH, RSL24D1, ATOH8,
MXD1, PIEZO2, KCNT2, SARS1, ID2, ANKRD11, LAMB2, STC2, IGFBP3, KY, PFKP, COMP, LBH, ALPK2, CEBPG, LARP6, EEF2, HEG1, ITPRIP, STAT1, FYN, MXI1, RP1-152L7.5, SECTM1, FGD4,
FHL1, NQO1, HSPB7, WNT5A, C3, RNF24, RGS16, SHROOM3, ATF4, TRIM16, PAPPA2, TKT, DAPK1, MARS1, JMY, TXNIP, TBX15, SLC7A2, PDIA5, SLC7A5, TUBE1, MEGF6, NTN4, SSC5D, SPRY4,
GDF15, SQSTM1, KANSL3, HSPG2, TNXB, SLC7A1, NOP53, CDC42EP2, SMIM14, CD24, SLC5A3, IGFBP4, TMEM47, SERPINE1, EIF2S2, ALDH1L2, PXK, ASAP2, CCNG2, TIMP3, RDH10, HERPUD1, TGIF1, TNFRSF10B, EPB41L4B,
SYNM, MYO10, IARS1, HMOX1, ERRFI1, CREBRF, EBF1, PTGIS, ZNF608, ID3, AKNA, GCLM, TRIB3, VEGFA, XPOT, LOXL2, CAMK1D, SNX9, CADM1, ABHD4, NR1D2, ERCC6, CDH13, KCNA4, LOC102724560

Down-regulated or lower (250):
ACTA2, ACTB, ACTG1, ACTN1, ADAM12, AL928654.7, ALDH1B1, AMD1, ANK3, ANXA6, APOO, ATAD2, ATAD3A, ATAD5, ATP5MC1, ATP6V0A2, BEX3, BLM, BRCA1, BRIP1, CALD1, CASP2, CCDC137, CCN5, CCND3,
CDC45, CDC6, CDCA7, CDK2, CDT1, CENPK, CEP128, CFL1, CH507-9B2.5, CHAF1A, CHAF1B, CHEK1, CHI3L2, CHSY3, CLN6, CLSPN, CNN2, CNPY4, COL27A1, COLEC12, CP, CPAP, CRIP1, CRISPLD1, CSMD2,
CSRP1, CTPS1, DAAM2, DBF4, DCAF13, DDIAS, DHCR24, DIO2, DNAL1, DNMT1, DOCK10, DSN1, DTL, E2F6P1, EIF5B, EMB, EMILIN1, ENPP1, ERCC2, ESCO2, ESF1, EXO1, EXOSC9, FABP5, FADS1,
FADS2, FAM111B, FAM180A, FANCA, FASN, FBXO36, FDPS, FEN1, FGF7, FGFRL1, FH, FHOD1, FKBP5, FNIP2, FSCN1, FUBP1, FUS, GAP43, GASK1B, GBP1, GINS2, GMNN, GMPPB, GNL2, GPATCH4,
GPNMB, GTPBP4, GUCY1B1, H1-5, HAT1, HELLS, HIF1A, HIVEP3, HMGCS1, HMGN3, HNRNPAB, HOMER1, HSPE1, IGF1, IPO4, IRAG1, KNTC1, LDLR, LMCD1, LMNB2, LPAR4, LSM11, LSP1, LYVE1, MAGED1,
MAGI1, MANF, MCM10, MCM2, MCM3, MCM4, MCM5, MCM6, MCM8, MDFI, MDK, MICAL2, MME, MMP13, MMP3, MMS22L, MNS1, MSMO1, MSMP, MTHFD1, MYBL1, MYL9, NAA15, NASP, NEDD9,
NID2, NME1, NME4, NOP56, NREP, NT5DC2, NUP107, NUP155, NUP35, NUP93, OLFML3, ORC1, P2RY6, PAK1, PALLD, PAPPA, PAQR4, PAWR, PCNA, PCSK7, PDE3A, PDE7B, PHLDA2, PHLDB2, PLAU,
PLK2, PLTP, PLXDC1, PLXND1, POLA2, POLR1C, PRELID1, PRSS23, PSMC3IP, PUM3, PUS7L, RANBP1, RASAL2, RBM3, RFC2, RFC3, RFC5, RGS3, RIMS1, RP11-343C2.11, RP11-561B11.2, RRBP1, RRM1, RRM2, SCD,
SCFD2, SDF2L1, SERPING1, SETBP1, SGO2, SLC29A1, SLC38A5, SLF1, SMC2, SMIM12, SMOC1, SNRPD1, STEAP1, STRA13, TAGLN, TCEAL9, TCF19, TENT5A, TGFB3, THBS2, THY1, TIPIN, TMEM119, TNC, TOPBP1,
TP53I11, TPM2, TPM3, TPM4, TSLIG3A, TSPAN18, TSPAN2, TUBA1A, TUBA1B, TUBA1C, TUBA4A, TUBB, TUBB2A, TUBB3, TUBB6, TUBG1, UHRF1, VCL, WDHD1, WDR76, ZGRF1, ZNF3, ZNF367, ZWILCH, ZWINT
